Gene list: CPC004 HT29 6H-geldanamycin-10.0
Species: Homo sapiens
Database: Enrichr library LINCS L1000 Chem Pert
Set type: genes differentially expressed after treatment with a drug or compound
Resource: https://clue.io/

Up-regulated or higher (87):
- ABHD2 (abhydrolase domain containing 2, acylglycerol lipase)
- ACP1 (acid phosphatase 1)
- ACP2 (acid phosphatase 2, lysosomal)
- ACTG1 (actin gamma 1)
- ACTN2 (actinin alpha 2)
- AKAP8L (A-kinase anchoring protein 8 like)
- AMZ2 (archaelysin family metallopeptidase 2)
- ARHGAP25 (Rho GTPase activating protein 25)
- ASRGL1 (asparaginase and isoaspartyl peptidase 1)
- ATP11B (ATPase phospholipid transporting 11B (putative))
- B3GALT1 (beta-1,3-galactosyltransferase 1)
- BLNK (B cell linker)
- BLOC1S1 (biogenesis of lysosomal organelles complex 1 subunit 1)
- BSPRY (B-box and SPRY domain containing)
- BUB1 (BUB1 mitotic checkpoint serine/threonine kinase)
- C5 (complement C5)
- CALM1 (calmodulin 1)
- CAPZB (capping actin protein of muscle Z-line subunit beta)
- CASP1 (caspase 1)
- CCDC144A (coiled-coil domain containing 144A)
- CCL25 (C-C motif chemokine ligand 25)
- CDHR1 (cadherin related family member 1)
- CFHR4 (complement factor H related 4)
- CHST5 (carbohydrate sulfotransferase 5)
- CNTN1 (contactin 1)
- CPA4 (carboxypeptidase A4)
- CTRB2 (chymotrypsinogen B2)
- CZIB (CXXC motif containing zinc binding protein)
- DICER1 (dicer 1, ribonuclease III)
- DMP1 (dentin matrix acidic phosphoprotein 1)
- DNAH9 (dynein axonemal heavy chain 9)
- DNMT3L (DNA methyltransferase 3 like)
- DTX3 (deltex E3 ubiquitin ligase 3)
- EML3 (EMAP like 3)
- ENSA (endosulfine alpha)
- EPAS1 (endothelial PAS domain protein 1)
- EPN2 (epsin 2)
- ERLIN1 (ER lipid raft associated 1)
- EZH1 (enhancer of zeste 1 polycomb repressive complex 2 subunit)
- FABP1 (fatty acid binding protein 1)
- FAM168B (family with sequence similarity 168 member B)
- FDFT1 (farnesyl-diphosphate farnesyltransferase 1)
- FSCN1 (fascin actin-bundling protein 1)
- FUBP1 (far upstream element binding protein 1)
- GADD45A (growth arrest and DNA damage inducible alpha)
- GAPDH (glyceraldehyde-3-phosphate dehydrogenase)
- GID8 (GID complex subunit 8 homolog)
- GYG1 (glycogenin 1)
- GYG2 (glycogenin 2)
- HADHB (hydroxyacyl-CoA dehydrogenase trifunctional multienzyme complex subunit beta)
- HESX1 (HESX homeobox 1)
- HSP90B1 (heat shock protein 90 beta family member 1)
- HSPH1 (heat shock protein family H (Hsp110) member 1)
- IGHM (immunoglobulin heavy constant mu)
- ITGA10 (integrin subunit alpha 10)
- JUN (Jun proto-oncogene, AP-1 transcription factor subunit)
- MAIP1 (matrix AAA peptidase interacting protein 1)
- MAPKAPK5-AS1 (MAPKAPK5 antisense RNA 1)
- MCOLN1 (mucolipin TRP cation channel 1)
- MELK (maternal embryonic leucine zipper kinase)
- MNAT1 (MNAT1 component of CDK activating kinase)
- MPC2 (mitochondrial pyruvate carrier 2)
- NREP (neuronal regeneration related protein)
- OSER1 (oxidative stress responsive serine rich 1)
- OXA1L (OXA1L mitochondrial inner membrane insertase)
- PHGDH (phosphoglycerate dehydrogenase)
- PKP3 (plakophilin 3)
- PLS1 (plastin 1)
- POLD4 (DNA polymerase delta 4, accessory subunit)
- POLE2 (DNA polymerase epsilon 2, accessory subunit)
- POLG2 (DNA polymerase gamma 2, accessory subunit)
- PRB1 (proline rich protein BstNI subfamily 1)
- PRKAG2 (protein kinase AMP-activated non-catalytic subunit gamma 2)
- RASGRF1 (Ras protein specific guanine nucleotide releasing factor 1)
- RBM15B (RNA binding motif protein 15B)
- RITA1 (RBPJ interacting and tubulin associated 1)
- RPA2 (replication protein A2)
- RRP8 (ribosomal RNA processing 8)
- SNCA (synuclein alpha)
- SSBP2 (single stranded DNA binding protein 2)
- STIMATE (STIM activating enhancer)
- TMEM258 (transmembrane protein 258)
- TMEM39B (transmembrane protein 39B)
- TPM1 (tropomyosin 1)
- UTP25 (UTP25 small subunit processome component)
- YJU2 (YJU2 splicing factor homolog)
- ZNF586 (zinc finger protein 586)

Down-regulated or lower (38):
- ADARB1 (adenosine deaminase RNA specific B1)
- AMDHD2 (amidohydrolase domain containing 2)
- ARHGAP26 (Rho GTPase activating protein 26)
- BCKDHB (branched chain keto acid dehydrogenase E1 subunit beta)
- CARMIL1 (capping protein regulator and myosin 1 linker 1)
- CFLAR (CASP8 and FADD like apoptosis regulator)
- CNMD (chondromodulin)
- DDIT4 (DNA damage inducible transcript 4)
- DPP6 (dipeptidyl peptidase like 6)
- DPT (dermatopontin)
- DTNA (dystrobrevin alpha)
- DTNB (dystrobrevin beta)
- ECPAS (Ecm29 proteasome adaptor and scaffold)
- FAM149B1 (family with sequence similarity 149 member B1)
- GALNT10 (polypeptide N-acetylgalactosaminyltransferase 10)
- GPALPP1 (GPALPP motifs containing 1)
- HSPG2 (heparan sulfate proteoglycan 2)
- HTR5A (5-hydroxytryptamine receptor 5A)
- HUWE1 (HECT, UBA and WWE domain containing E3 ubiquitin protein ligase 1)
- IFRD1 (interferon related developmental regulator 1)
- IPO7 (importin 7)
- IRF5 (interferon regulatory factor 5)
- ITCH (itchy E3 ubiquitin protein ligase)
- KCNJ5 (potassium inwardly rectifying channel subfamily J member 5)
- LAX1 (lymphocyte transmembrane adaptor 1)
- MTCL1 (microtubule crosslinking factor 1)
- NOS2 (nitric oxide synthase 2)
- NPRL3 (NPR3 like, GATOR1 complex subunit)
- OR7C1 (olfactory receptor family 7 subfamily C member 1)
- PIGF (phosphatidylinositol glycan anchor biosynthesis class F)
- PPFIBP2 (PPFIB scaffold protein 2)
- PPP6R1 (protein phosphatase 6 regulatory subunit 1)
- PRPF18 (pre-mRNA processing factor 18)
- PSMG1 (proteasome assembly chaperone 1)
- RAB3GAP2 (RAB3 GTPase activating non-catalytic protein subunit 2)
- SMNDC1 (survival motor neuron domain containing 1)
- TANC2 (tetratricopeptide repeat, ankyrin repeat and coiled-coil containing 2)
- TEAD3 (TEA domain transcription factor 3)
